Organism: Homo sapiens
Source: Enrichr library LINCS L1000 Chem Pert
Set type: genes differentially expressed after treatment with a drug or compound
Resource: https://clue.io/

Up-regulated or higher (95):
- ACACA (acetyl-CoA carboxylase alpha)
- AGER (advanced glycosylation end-product specific receptor)
- AHCYL2 (adenosylhomocysteinase like 2)
- AIF1 (allograft inflammatory factor 1)
- AKR1C1 (aldo-keto reductase family 1 member C1)
- ALG12 (ALG12 alpha-1,6-mannosyltransferase)
- AMDHD2 (amidohydrolase domain containing 2)
- APAF1 (apoptotic peptidase activating factor 1)
- APOA1 (apolipoprotein A1)
- APOOL (apolipoprotein O like)
- ARHGAP33 (Rho GTPase activating protein 33)
- ARHGAP35 (Rho GTPase activating protein 35)
- ARHGEF6 (Rac/Cdc42 guanine nucleotide exchange factor 6)
- ASPH (aspartate beta-hydroxylase)
- ATG3 (autophagy related 3)
- ATP11A (ATPase phospholipid transporting 11A)
- ATP2B3 (ATPase plasma membrane Ca2+ transporting 3)
- ATP5PO (ATP synthase peripheral stalk subunit OSCP)
- ATP6V0A1 (ATPase H+ transporting V0 subunit a1)
- ATP6V0C (ATPase H+ transporting V0 subunit c)
- ATXN1 (ataxin 1)
- BCL2L10 (BCL2 like 10)
- BCLAF1 (BCL2 associated transcription factor 1)
- BNIP3L (BCL2 interacting protein 3 like)
- BTBD7 (BTB domain containing 7)
- CDKN2A (cyclin dependent kinase inhibitor 2A)
- CENPS (centromere protein S)
- CLTB (clathrin light chain B)
- CMAS (cytidine monophosphate N-acetylneuraminic acid synthetase)
- CMTM6 (CKLF like MARVEL transmembrane domain containing 6)
- CTBP2 (C-terminal binding protein 2)
- DCAF11 (DDB1 and CUL4 associated factor 11)
- DEFB1 (defensin beta 1)
- DPY19L4 (dpy-19 like 4)
- DRD3 (dopamine receptor D3)
- DUOX2 (dual oxidase 2)
- EN1 (engrailed homeobox 1)
- EPS8L2 (EPS8 signaling adaptor L2)
- ERAL1 (Era like 12S mitochondrial rRNA chaperone 1)
- FAS (Fas cell surface death receptor)
- FGA (fibrinogen alpha chain)
- FGFR3 (fibroblast growth factor receptor 3)
- FHL2 (four and a half LIM domains 2)
- G3BP2 (G3BP stress granule assembly factor 2)
- GOLGA1 (golgin A1)
- GPR85 (G protein-coupled receptor 85)
- HAAO (3-hydroxyanthranilate 3,4-dioxygenase)
- HLA-DMA (major histocompatibility complex, class II, DM alpha)
- HSPB6 (heat shock protein family B (small) member 6)
- IFNW1 (interferon omega 1)
- IL12A (interleukin 12A)
- INPP4B (inositol polyphosphate-4-phosphatase type II B)
- ITGA2B (integrin subunit alpha 2b)
- ITGAE (integrin subunit alpha E)
- ITGB4 (integrin subunit beta 4)
- ITGB5 (integrin subunit beta 5)
- ITIH3 (inter-alpha-trypsin inhibitor heavy chain 3)
- JPT2 (Jupiter microtubule associated homolog 2)
- KIF22 (kinesin family member 22)
- LINC01565 (long independently transcribed non-coding RNA 1565)
- MAP4K5 (mitogen-activated protein kinase kinase kinase kinase 5)
- MLN (motilin)
- MRPL24 (mitochondrial ribosomal protein L24)
- NOS3 (nitric oxide synthase 3)
- NOX1 (NADPH oxidase 1)
- NPM1 (nucleophosmin 1)
- NR3C1 (nuclear receptor subfamily 3 group C member 1)
- NR3C2 (nuclear receptor subfamily 3 group C member 2)
- PAX4 (paired box 4)
- PLEKHJ1 (pleckstrin homology domain containing J1)
- PNOC (prepronociceptin)
- POLE2 (DNA polymerase epsilon 2, accessory subunit)
- PRPF18 (pre-mRNA processing factor 18)
- PTMA (prothymosin alpha)
- RAB11A (RAB11A, member RAS oncogene family)
- RAD51C (RAD51 paralog C)
- RETREG2 (reticulophagy regulator family member 2)
- RSU1 (Ras suppressor protein 1)
- RTN3 (reticulon 3)
- SEC63 (SEC63 protein translocation regulator)
- SPEN (spen family transcriptional repressor)
- TBC1D1 (TBC1 domain family member 1)
- TBC1D13 (TBC1 domain family member 13)
- TBX10 (T-box transcription factor 10)
- TM9SF1 (transmembrane 9 superfamily member 1)
- WDR83OS (WD repeat domain 83 opposite strand)
- YWHAH-AS1 (YWHAH antisense RNA 1)
- ZNF329 (zinc finger protein 329)
- ZSCAN12 (zinc finger and SCAN domain containing 12)
- ZSCAN16 (zinc finger and SCAN domain containing 16)
- ZWILCH (zwilch kinetochore protein)
- ZWINT (ZW10 interacting kinetochore protein)
- ZXDB (zinc finger X-linked duplicated B)
- ZXDC (ZXD family zinc finger C)
- ZYX (zyxin)

Down-regulated or lower (132):
HSPH1, ATP8B4, BBIP1, FANCA, ALOX12B, ARSB, RECK, CAPRIN1, SORBS3, SOD2, CSPP1, GHRHR, ZBTB3, CCDC40, IGHM, CRB1, CDK5R1, ARHGEF40, DIAPH3, CHM, ASAH1, TEX264, COL9A2, PLSCR3, CSTF2T,
ARHGDIA, CYP2C9, CBR3, HOXD11, BABAM2, IL1B, COL4A3, APOC1, DR1, CCDC33, TMCO1, DSCC1, HK1, ARPP19, SKIC2, FOXO4, TLCD3A, NUP93, ARF6, RPN1, DAB1, RBM15B, HEG1, MELK, LYRM1,
ABR, XPNPEP3, DMAC2L, THAP12, FSCN1, MTERF3, BCAR3, FGF18, DPYSL2, AICDA, ADAM22, FGL2, AP3S2, LDB3, CLEC16A, ALOX12, IL6, CIAO3, ARHGAP33, PPP2R5B, BSPRY, ANKLE2, DUS1L, DBH, CENPC,
HIF1AN, ABCC8, STAT5B, GNAT1, DBI, BNC2, ANKRD10, HBB, DDX4, STK25, CHI3L1, AARSD1, DLAT, KIF2C, KIAA0485, CUL9, PKLR, SLCO5A1, MOK, XBP1, CBFB, FLOT1, RNH1, DCP1A, GNPDA1,
CRYZ, MAMLD1, BECN1, COPS8, DYNLL1, EML3, SLC19A4P, ASPHD1, ALDH18A1, IQGAP1, PDE4DIP, RALA, CSRP1, SRC, NRIP1, KCNK5, ARHGAP25, BTN3A3, GFER, MAP2K5, REEP4, RFC2, MBOAT7, STMN1, GRIN1,
TMEM230, CHIC2, DNAAF2, FBXO9, ATP2C1, ANXA11, DSN1

Set: CPC006 MDST8 6H-ag14361-25.0
